Organism: Homo sapiens
Source: Harmonizome dataset LINCS L1000 CMAP CRISPR Knockout Consensus Signatures
Set type: gene perturbation
Association: gene-gene associations by differential expression of gene A following perturbation of gene B
Measurement: gene expression by L1000 assay

Increased expression (250):
AMDHD2, GNAS, KRT14, TIMP3, SPARCL1, RGCC, GPX3, HOPX, APOD, PLA2G2A, FABP4, CRYAB, DKK1, KRT5, MYBPC1, CXCL14, ADAMTS5, KRT15, HSPA1A, NFATC3, EMP1, CLEC2B, MSX1, CCL2, ZIC1,
TENT5A, PCOLCE2, MXRA5, ARG2, PERP, LTF, FCGBP, CCNA2, SPRED2, S100A2, TM4SF1, PLPP3, FABP7, SAMD4A, CYTL1, SPRY1, CCN2, TTN, SERPINB8, YBX3, A2M, PLK2, MGP, CD40, KLHL41,
RGS16, PALMD, AQP3, GPNMB, TGFBR3, IFI27, ID3, GSN, FN1, THBS4, HSPB8, PGF, SNCA, KRT16, CKM, MITF, CDH5, COL6A2, FMOD, COL15A1, CYP1A1, HEY1, GADD45A, POSTN, ANGPTL2,
ANGPT2, KRT17, XPO7, MYH3, PMP22, MLLT11, TFPI, TSPAN4, ASPH, ABAT, PROM1, STK26, ITGA6, SNAI2, ARHGAP29, IRAK1, HS2ST1, SYT17, MPPED2, LAMA2, NELL1, PPL, TIMP4, ACTA1, MET,
RBMS1, FHL1, CXADR, INAVA, LUM, PSCA, PEG10, TNNC2, ALDH1A1, AMOTL2, LCP1, CLEC3B, ACSL1, MT1M, COL3A1, S100A10, GLA, CX3CL1, SLC39A14, TNNC1, AKR1C2, SELENOP, CYP26B1, CALML5, KYNU,
DYNLL1, SLC2A5, SLN, MXRA7, SDC2, EMCN, CRABP2, IGFBP5, NEU1, EPS8, CCN3, LPP, IFI44L, KLK5, OLFML2B, AZGP1, TPM3, TACSTD2, FBLN2, MIR22HG, CEACAM1, REV3L, PLAAT3, MATN2, TNNI2,
DDX21, MSMB, HMOX1, KRT13, F13A1, LMO2, PRDX1, IRS1, ATP1B3, APOLD1, PLXDC1, EGR1, SERPINB5, GULP1, TNFRSF12A, ME1, MYOT, MYO6, ABCG2, LY6D, ARHGEF6, MYL2, KRT7, YES1, UBASH3A,
PLTP, TNXB, MECOM, RBM47, FNDC3B, CSRP3, DES, DNAJA1, SPATS2L, TNNI1, KCNF1, TCTA, OXA1L, MCAM, NXN, AKAP8, GDF15, FOXG1, ATP6V1D, MFAP5, RCAN1, OSBPL9, KRT6A, SWAP70, ADIPOR2,
KRT6B, CCL18, MAF, GOLGA8A, PTPRM, CCL13, KIF5B, GABRP, SASH1, BCHE, GNA11, IFIT1, TNFAIP6, HSP90AA1, TAOK3, ABHD4, COL18A1, GOLGA8H, PPP1R15A, BAZ1A, ALDH1A3, LAMC1, SPRR1B, DPP4, HSPA4L,
TNFRSF10B, COQ8A, SETBP1, HOMER1, FUT9, ASAP1, GJA1, CSRP2, AGAP1, CLDN5, SGK1, MAN2A1, PRNP, CHKA, CD34, SMPX, WNK1, CHI3L2, TM9SF3, CAPN3, ACTN2, ABHD2, LAMB1, ZDHHC11, ZNF512B

Decreased expression (249):
NTS, JCHAIN, CPB1, SSBP2, IKBKE, LMNB1, CLC, IL7R, FIS1, PON2, ALCAM, SORL1, EIF5A, TOB1, PRKAR2B, HBB, SRC, KDM5D, BIRC3, GLIPR1, DNMT3A, HMGCS2, CST3, PPDPF, SELENBP1,
LTBP1, GCA, PRODH, PAK1, MCOLN1, CALB1, SERPINA1, ATP10B, NLRP2, C4BPA, EIF1AY, NMU, MDK, UGT2B15, S100A12, TADA2A, CD48, CDCA4, ERLIN2, SAP30, SERPINE2, AUTS2, HAL, PDIA3, SRD5A1,
PRDX2, LEFTY1, CTSS, NUSAP1, DACH1, SAMSN1, CHST1, TRAF5, CEACAM5, PBX1, RRAGA, CASP1, IGSF6, LSM5, TXNDC9, GPX2, FBP1, DPYSL2, RHOB, NAT1, PRKACB, DCXR, TMEM63A, CPA3, INSIG1,
AKR7A3, ANXA6, TMEM158, ALDH7A1, IL2RG, SYT1, MPO, PF4, NAV3, LGALS13, DSE, STEAP3, THBS1, GPA33, VIPR1, AQP9, CEBPA, MYB, SULT1B1, ITPR3, ATP8B1, CIRBP, NOX1, GATA6, SPTAN1,
KLRB1, OLFM1, XK, TST, SSBP3, ADD3, NFE2L3, HADHA, GNG4, CYBB, SULF1, CD3E, NEK2, GREM1, RAD23B, LGALS3BP, DACT1, NELL2, AMIGO2, LY75, MMP12, PRPS2, SUSD4, NANOG, HERPUD1,
APLP1, PDZK1IP1, CSRP1, MICAL2, WFDC1, SNX11, DPEP1, CYFIP2, TFF3, HEPH, TNFSF13B, ALOX5, SLC26A3, CACNA2D2, RESF1, CISH, L1TD1, GINS2, UGT2B17, GUSBP3, HMMR, MYBL1, CDX1, ANKS1B, LY86,
RPA3, FAM171A1, PRKCI, SLC2A4RG, DHCR7, MCUR1, TCF7, PLXNB2, TRAPPC3, PRIM1, PARM1, LANCL1, OIP5, STAT4, LARS1, HAUS2, SERPINB9, MCUB, POU5F1B, MRPS2, SKIC3, PDE4A, NIBAN1, RNF187, HOXD1,
DHRS3, FBXL5, ZYX, IFI30, ELOVL6, CHEK2, GATM, LCN2, EPHB2, DLST, CRELD2, PTGS2, ZNF586, PPA2, CCNF, BIRC5, PFDN5, MYCN, TMX4, ITGA8, APOC1, AAGAB, TMEM47, BMP4, SYBU,
MYCL, NUDT11, HNRNPL, INTS7, FABP1, ZNF160, AURKB, SH2B2, NEFH, PRSS16, POLE2, KRCC1, ACSM3, MNDA, IGFBP2, ARF5, CFP, PPBP, IL20RA, SLC12A2, RRS1, POLR2I, SLCO1B3, HMGN4, COMMD8,
SMG7, AP1S1, PFDN4, TBXA2R, MS4A1, ZBTB20, CDC20, SLC3A1, ITK, ERAP2, HNRNPH1, MBD1, HIRA, TRMT5, RNF167, CDH17, MDFIC, TFR2, ATG3, SYNGR3, ZNF264, PLAGL1, ECT2, RPS17

Gene set: REG4
Link: https://ncbi.nlm.nih.gov/gene/83998
